# GSE157233_2_v_4_a1cf_mouse

Organism: Mus musculus (genes given as human orthologs)
Source: Harmonizome dataset RummaGEO Gene Perturbation Signatures
Set type: gene perturbation
Association: gene-gene perturbation associations by differential expression of genes across RNA-seq samples from NCBI GEO
Measurement: gene expression by RNA-seq

liver 12mo wt strain c57bl/6j age 12 months vs liver 12mo acf ko strain a1cf / age 12 months (RummaGEO, )

Increased expression (47):
RIMBP2, NALF2, TREM2, RAG2, WDTC1, WDFY1, ADGRV1, ATAT1, GRIK2, CELA2A, SCAND1, SNRPA, NYX, ISYNA1, PABIR1, HNRNPA0, MAMDC4, DYM, E2F7, MAP1LC3A, CNBD2, NNT, PLEKHA7, SPTLC3, GRIK5,
PITPNM1, CEP85, HSD17B14, BBLN, GPR37, LYRM1, ARF5, PHOSPHO1, TNS1, LMTK1, LSM12, RNASE12, C2CD4C, REEP6, ZNF791, RPL35, ZFP36L2, COL4A2, SHB, GJA8, PLCD3, NUDT14

Decreased expression (896):
FAM234B, PLA1A, KRT19, HMGCS1, ITLN1, SCN2A, ELL3, TMEM237, GNAT1, GPR146, SGPL1, HDAC11, CLDN12, SDC2, PIGR, CWC22, PPT1, AGMO, TM9SF2, GNAI3, GUCA2B, TMEM183A, ITSN2, KIF5B, OPCML,
EEF1A1, ABHD18, MAOA, TXNDC9, MANEA, SPDEF, TMCO6, RNASE4, EXOSC7, ACAD9, ZAP70, AGPS, MAPK9, METAP1D, ACAP2, ABRAXAS2, ECD, ACLY, BLMH, MATR3, FDFT1, ATG5, SLC35H1, RPL3, KNG1,
RPL15, SP1, LIMK2, CETN3, MC3R, KLKB1, FRK, SLC35F5, STAG2, CRIP2, DST, GPLD1, VCPIP1, PCBD1, TASP1, UBE2D3, ISX, UHMK1, HEBP1, MS4A10, MGA, BZW2, ZHX1, SI, ATP2C1,
CLCN4, RB1CC1, CAB39, TRIM31, ITIH1, UTP23, PPCDC, GPATCH1, BPNT2, SCRN2, KYAT3, CCNH, HKDC1, RPL36A, YME1L1, ZRANB2, RICTOR, GNG4, SETDB1, RETREG3, UBE3A, EPCAM, PHF6, RAB23, AQP3,
TM4SF4, MGAM, GLYR1, MRPL48, DIXDC1, ABCB7, SLC46A1, PACSIN3, SLC10A5, MYO15B, MFSD1, ERO1A, SNRNP200, RPS23, CPS1, SPINK1, EEA1, VDAC3, RPL4, ATAD1, C1D, KPNA3, RAD50, CCNB1IP1, CCNC,
USH1C, CCDC82, CFAP91, PSTPIP2, MPDZ, GLOD4, SIAE, ATP6AP2, MYSM1, SLC26A3, GALNT1, SET, ENY2, MUC2, MAP7D2, TMEM62, HSPA4, ZYG11B, LARP4, MUC17, UQCRC2, UBA3, TOM1L2, SERBP1, SLC35E2B,
LARP7, LYSMD3, EIF1AX, ITGA1, CHM, SYPL1, OTUD4, DUOXA2, ANXA13, RDX, PNPT1, CCDC171, CKMT1B, CYP46A1, MC1R, RXRA, FBXL5, NCAPD2, TGS1, MARVELD2, RASSF9, NPC1L1, CERS2, HSD17B7, TBK1,
SFT2D2, CSDE1, USP8, SLC23A2, NAPRT, CSTF2, PRXL2C, ERBB3, MTPN, CTNNB1, SMAD2, CA5B, HAUS7, CDC42, APOH, HPD, SH2D7, VMA21, PHGR1, ALG10, PTEN, GPAM, SUGT1, DLG1, RABGAP1L,
SQOR, ZSCAN26, LCT, SERPIND1, CCT6A, IDI1, CYP51A1, ARAP2, SETX, FMN1, CHODL, PERP, MCMDC2, GPSM2, TFAM, CORIN, BAIAP2L2, TASOR2, SPTLC1, NPM1, AVL9, CDHR2, DCAF17, NAALADL1, RANBP2,
ZDHHC21, COMMD8, VIL1, PSMC2, ISOC1, NARS1, HFM1, IPO7, TMED7, SLC7A9, ZG16, SECISBP2L, SHPK, HMGCR, ARFGAP2, HNRNPK, ELMOD2, XPNPEP2, PIGK, MARCHF7, LIMD2, ZNF488, TRIP11, CRYBG2, EVI5,
UGP2, AKAP9, PMEPA1, GPBP1L1, FRG1, ADGRF1, CUL1, HYPK, RPL22, TMX3, PRKD3, ADK, POF1B, CBS, AZIN2, PDIK1L, TRIM40, ECPAS, HACL2, NKIRAS1, CTNNA2, PRPS2, ACE2, POLR3H, MARCHF6,
PROC, FXR1, USP50, HLCS, TLR6, SLC26A1, ADAM9, RALGPS1, RPL13A, PDPK1, GRAMD2B, TMEM131L, MTX3, AFM, UBA6, SNX7, MUC4, GDI2, CLRN3, KRT20, UTP6, DKC1, SCAPER, ACTR2, KRR1,
JAKMIP2, CREB1, PIGG, MAGT1, BCAP31, TTPA, EIF4B, HIBADH, SEC62, IK, FAAP100, CHMP1A, DLX6, PEX7, HSPA9, VPS26A, LYST, CA8, ATP5PB, ANGPTL3, TAF1D, CANT1, FDPS, DHX36, RFX5,
TMEM82, DNAJC22, SNX22, SEPTIN11, AP1S3, CALU, DUOX2, PAOX, TFR2, HOOK3, YARS1, LSS, GARS1, CFDP1, SQLE, GLRX2, DAAM1, MTHFD1, SSRP1, COMMD10, TMEM236, ANXA4, RRM1, ACE, HDGFL3,
CCDC34, VDAC1, PIPOX, RPS27A, MAIP1, SLC15A1, KBTBD2, USP15, CCDC152, TRIM37, CHML, LHX6, LUZP1, ASAH2, MAN1A1, AKR1E2, CDC5L, FKBP15, SLC31A1, IFT25, SBF2, CEP290, PRODH2, MEP1B, EEF1G,
PTPRH, AP1AR, SMC6, ITGB1, F13B, CYLD, CAST, CUL3, GCC2, KDR, ANAPC5, USP47, SEPSECS, RASSF6, MYO1B, C14orf180, RPA1, NSDHL, LBR, MRPL23, ERAP1, MALRD1, CD99L2, SPNS1, KIZ,
ZNF407, C1orf210, SSB, F7, GGT1, NSA2, RBL2, IQGAP2, MACC1, CPSF3, SUB1, WDR31, GRK5, IMPA1, CTSL, SLC38A6, DERL2, SPTY2D1, GPRIN3, IFIH1, CUL4A, HSD11B1, SVIP, HMGN5, ARPC1B,
CLDN4, ENPP7, PMVK, HTR7, ACSS2, TM9SF4, ERP44, IKBKB, CNOT8, ZWINT, SPAG7, ASH2L, ERLIN1, MUC13, ZC3HAV1, SLC35A5, PALS2, MIB1, NFKBIE, ARG2, RPN1, ENPEP, EAF1, THOC2, CD1D,
TM7SF2, PLEKHB2, HDAC1, FCGBP, CCDC50, GSG1, FAM91A1, RDH5, PRAP1, DYNLL1, YBX1, LIMS1, SUN1, PTPN4, MRPL50, CBX5, CCDC51, APOB, SEPTIN7, SMC4, RHOU, ANKLE2, DR1, SNX13, MMUT,
DHX15, RFWD3, ELOVL5, DNAJC10, TOR1AIP2, ABLIM1, TOM1L1, MIER1, HSPD1, EXTL1, NACA, POLR3B, GPA33, MRPL1, PPP1R7, CALCRL, RNF14, MOGS, RPL5, EIF4G2, THOC7, TTC21B, STXBP4, RIDA, CDC40,
PPP1R12A, TMEM238L, SELENOI, RPL7, LGR4, LRBA, ZNF24, SELENOT, RPS8, RRP15, ERG28, HMGCL, TMEM151B, DPP4, YTHDC1, ABCA1, RPL27A, HPGD, STXBP6, GCAT, ARL14EP, ZNF638, PLXNB1, COLEC10, GCKR,
PHTF2, PRXL2A, BTBD1, MID1IP1, SLA2, YWHAB, NIT2, ZNF444, CDKL2, KIF24, SLCO6A1, SLC3A1, PNPLA8, DYNLT3, IPO8, C4orf33, PISD, RECK, ASGR2, POMP, SMS, TPR, PNISR, SLBP, PSMC6,
SMARCA5, NUCLEOLIN, TMEM168, OTC, GNPNAT1, NR3C1, NQO2, PPIG, AKAP11, SMIM24, UBR1, ALKBH8, JAK1, AHSG, ESF1, FKTN, ABCB11, EPS15, PTPN3, MTARC2, ACSL3, GGNBP2, PPP6C, LMBRD1, XRCC5,
MALL, ARHGAP18, AGXT, CUBN, TOMM70, EPS8L3, CASP3, RAB10, TGDS, PHLDB2, ATRX, CCDC88A, SLTM, SPART, ALDH8A1, ZC3H15, RDH11, AIMP1, RNF128, HNRNPA2B1, TTC3, CANX, GMFB, HSP90B1, KCTD7,
ALB, HEXD, RPL12, VTN, ITIH2, BORCS7, TMTC2, MSMO1, SMC5, GABRA3, PKIB, SLCO1B3, TMEM170B, ARMCX4, UMPS, SPINT1, EBAG9, N4BP2, NEUROD6, RABGGTA, RAB5B, ETFB, LYPD8, PSMA4, NR1D2,
OTUD6B, SLC5A4, DENND4C, HSD17B6, SUCNR1, PLS1, NBR1, F10, DPP10, BCLAF1, C17orf75, RPS4X, ATP6V0E2, PTGFRN, EHHADH, PRPF40A, COPB1, KALRN, TAF7, C1GALT1, GPAT3, GPRC5C, ACACA, LIPC, RNF167,
TMBIM6, NUDCD1, NDUFB2, ARHGAP5, UBE2V2, AMER1, ATP2B1, BIRC6, IYD, DDX10, IGFBP2, SLC44A1, SIGMAR1, FAM20B, DCAF7, TBCK, AGL, XPOT, BCCIP, CASP7, EDEM1, BAG5, ANKFY1, IPO5, AP1G1,
RNF5, CLDN7, TUBA1B, CAPN10, TSPAN12, SGPP2, MACROD2, NECTIN3, TBCCD1, EIF2AK4, BORA, AMBP, PCYOX1, ALS2, TNPO1, IL13RA1, ALPI, GDPD2, KDM5B, SPIC, NKAPL, U2SURP, PATJ, TM4SF5, ADAM17,
CDX1, HNRNPA3, IDH1, ALDH1B1, VDR, SLK, DAO, PPP1R15B, KDM1B, EMC7, ELP2, SUPT16H, ABRAXAS1, KRCC1, SYT1, ECHDC1, SELENOP, HGSNAT, GUCA2A, CFI, BIRC2, PEX5, METTL6, SLC6A19, RPAP1,
CCDC66, SAP18, BPNT1, TNFSF10, NDFIP1, LRRIQ3, KIF21A, CCDC127, VPS4B, NOP9, CCDC126, ASS1, FBXW11, PARP1, SPINK4, NDUFS1, TMEM41B, EHD1, CDH17, CPNE3, ABHD14B, SLC36A4, TSTD1, SLC9A2, UEVLD,
RPS6KA1, IFT80, CLCN2, OSR2, CCDC43, FAM151A, TAF1, F11R, TAPT1, XRCC6, KNOP1, SLC5A1, MKX, DLEC1, PRDX4, ERICH4, MOSPD2, TFPI2, ARID4B, A1CF, FLYWCH1, NMNAT1, VPS53, ZNF317, IAH1,
SC5D, ATP6V1B2, METTL9, SERPINC1, ARAP1, TMEM86B, MRE11, PIKFYVE, KTN1, RAP1GAP, SOAT2, NONO, RBM39, FNDC4, HBS1L, COQ5, MYO7B, SLC51A, LRIT1, ANKS4B, NOAZFP, NAA25, SLC27A5, POMK, ZNF277,
MB21D2, GAS2L3, GIMD1, TMC5, HGFAC, PPM1K, PI4K2B, TRA2B, RNF13, CEBPG, GC, ATP5MC2, ELOVL1, PCMTD1, FBXO3, RBP2, NUDT5, NAGLU, NAE1, WDR11, ARFGEF2, TRIM6, RALGPS2, BNIP1, RGN,
MYO1A, MAGED2, CEP43, PJA2, USH2A, NEK4, LRRC61, RPL35A, SLC2A9, CTSO, APMAP, MKLN1, BLOC1S6, FGD4, PLB1, TMEM38B, CLCA1, FASN, SMAD5, CHRNA4, DHFR, EEF2, PPP3R1, MSMP, NIM1K,
TBC1D32, CELSR1, DENND6A, PTBP3, GLCE, SLC66A1, ALCAM, LCLAT1, CSTF2T, HTATSF1, TAOK1, GPD1L, RPL10, ATXN7L3B, SLC10A2, CHMP3, DPEP1, GPBP1, RPL31, IPCEF1, ZZZ3, FPGT, RPAP2, ACVR2A, EPG5,
MEAK7, TMEM106B, MS4A18, CETN2, ZFP62, PDS5A, AMFR, ACSL5, ARHGAP12, ATXN3, TMTC4, ARAF, IARS1, SERPINF2, CLDN15, EPHA1, FNIP2, CCDC47, RAB9A, RALA, PPP6R3

Study: GSE157233
Link: https://rummageo.com/term-search?q=GSE157233
